Silenced gene: CCNYL1
Species: Homo sapiens
Database: CM4AI KOLF21J CRISPRi Gene Perturbation Atlas, Harmonizome

Up-regulated genes (256):
AAMP, ABRA, ABRAXAS1, ACE2, ACKR2, ADIPOR1, AHSP, AKR1C1, ALDH3B1, ALDOA, AMPD2, ANKRD33, APBB1IP, ARG1, ASB9, ASF1A, ASIC3, AVPR1B, B3GNT3, BATF2, BHLHE40, C10orf67, C11orf87, C15orf62, C16orf78,
C1QL2, C2orf72, C2orf78, C9, CACNA1B, CBLN3, CCN3, CCZ1, CD14, CD226, CD27, CD274, CD6, CD68, CDC20B, CEACAM20, CEACAM21, CFAP157, CFD, CHRM1, CHRND, CIAO2A, CIDEA, CLCN1, CLDN4,
CLEC2A, CPHXL, CPLX3, CRAT, CTRL, CYSLTR1, DCUN1D3, DDX4, DEFB135, DLGAP5, DLX5, DMKN, DMP1, DYNLT3, DYNLT4, ENC1, ENO2, EOLA2, EPCIP, EPPK1, ESCO1, ETNK2, EXOC3L1, EZHIP, FABP12,
FAM163B, FAM169A, FAM216B, FAM240C, FEN1, FGFR2, FLAD1, FOXD4, FRMD7, FSHR, FXYD1, FYB1, GALR3, GARIN6, GDF10, GHRH, GJB1, GPBAR1, GPR20, GPR22, GPT, GRM6, GSC, GSG1L2, GTF3A,
H2BC3, H3C3, HAMP, HNF4A, HS3ST6, HSFX2, IHH, IL22RA2, ILF2, IMPG2, ING4, IZUMO1, KBTBD8, KCNJ10, KCNJ15, LAMA1, LARGE2, LCNL1, LGALS14, LHFPL7, LMX1B, LRRN4, LRRN4CL, LVRN, LY9,
MAGIX, MED29, MICU1, MLC1, MRPS26, MRRF, MRTFB, MS4A10, MUC7, MYADML2, MYH13, MYLK2, MYO1H, MYOZ2, NACA2, NDRG1, NFASC, NKPD1, NMB, NOTCH2NLB, NOTO, NPHP3, NT5DC4, NUP42, OCM2,
OR1L4, OR1L8, OR1R1, OR52E4, OR52E5, OR9Q1, OSTN, OTOA, OTOP3, PADI6, PAX2, PCDH8, PDYN, PIGZ, PLK1, PLK5, PMIS2, POTEI, POU2AF1, PPP1R3A, PPP3CC, PRAM1, PRC1, PRH1, PRSS22,
PRSS54, RBMXL2, RBP4, RCC2, REN, REPIN1, RETREG1, RGL4, RHCG, RPGRIP1L, SAG, SAMD1, SAMD3, SCGN, SCN3A, SEC14L4, SEC14L6, SECTM1, SERINC4, SERPINB5, SERTAD1, SIGLEC15, SIM2, SLC10A6, SLC25A21,
SLC26A11, SLC26A4, SLC28A1, SLC32A1, SLC36A2, SLC6A13, SLX1A, SNTN, SPACA5, SPDEF, SPMIP11, SPX, SRMS, SRPX, STAR, STRC, STYXL2, SUCLG1, SYNE3, TAGAP, TAL2, TBX3, TEKT5, TEX12, TEX19,
TMCO2, TMEM132C, TMEM178A, TMEM238L, TMEM275, TMEM52B, TMEM79, TNFRSF19, TOB1, TPPP2, TRIM15, TRIM31, TRIM5, TRPM5, TRPV5, TRPV6, TSKS, USP26, USP40, UTS2, VAX2, VN1R1, XPNPEP2, ZAR1, ZEB1,
ZNF488, ZNF556, ZNF577, ZNF705D, ZNF711, ZSCAN5B
